LJP007 HA1E 24H-TPCA-1-3.33
Homo sapiens, Enrichr library LINCS L1000 Chem Pert

Set type: genes differentially expressed after treatment with a drug or compound
Resource: https://clue.io/

Up-regulated or higher (40):
ASNS COL3A1 AOC1 MTHFD2 IFITM1 RAMP1 CEACAM5 PCK2 GAL EGF DEPTOR PTPRN2 PSPH TIAM1 SPINK4 DDIT4 EIF4EBP1 SIK1 TBL1X XYLT1 ATF4 LGALS3 SPATA20 NQO1 CCND1
PHGDH SCG2 ASH2L PENK PRKCB EGR3 AMFR SLC7A1 RGS1 TNNT1 ABCC3 TFF2 RAB11FIP1 GDF15 SEL1L3

Down-regulated or lower (37):
- ACKR3 (atypical chemokine receptor 3)
- ADGRG2 (adhesion G protein-coupled receptor G2)
- AHNAK2 (AHNAK nucleoprotein 2)
- ARHGAP29 (Rho GTPase activating protein 29)
- BNIP3 (BCL2 interacting protein 3)
- CAV2 (caveolin 2)
- CCL2 (C-C motif chemokine ligand 2)
- CCL20 (C-C motif chemokine ligand 20)
- CD24 (CD24 molecule)
- CD58 (CD58 molecule)
- CFB (complement factor B)
- CHIC2 (cysteine rich hydrophobic domain 2)
- CILP (cartilage intermediate layer protein)
- CLC (Charcot-Leyden crystal galectin)
- CSRP2 (cysteine and glycine rich protein 2)
- CXCL8 (C-X-C motif chemokine ligand 8)
- EFNA1 (ephrin A1)
- ENO2 (enolase 2)
- FZD10 (frizzled class receptor 10)
- GBE1 (1,4-alpha-glucan branching enzyme 1)
- GPM6B (glycoprotein M6B)
- IER3 (immediate early response 3)
- MPO (myeloperoxidase)
- MPZL2 (myelin protein zero like 2)
- MTSS1 (MTSS I-BAR domain containing 1)
- NDRG1 (N-myc downstream regulated 1)
- PLOD2 (procollagen-lysine,2-oxoglutarate 5-dioxygenase 2)
- PMP22 (peripheral myelin protein 22)
- RHOB (ras homolog family member B)
- S100A8 (S100 calcium binding protein A8)
- S100A9 (S100 calcium binding protein A9)
- SDC4 (syndecan 4)
- SEMA3C (semaphorin 3C)
- SMAD3 (SMAD family member 3)
- SOD2 (superoxide dismutase 2)
- VLDLR (very low density lipoprotein receptor)
- ZNF423 (zinc finger protein 423)
